WNK2
Homo sapiens, Harmonizome dataset CM4AI KOLF21J CRISPRi Gene Perturbation Atlas

WNK lysine deficient protein kinase 2. The protein encoded by this gene is a cytoplasmic serine-threonine kinase that belongs to the protein kinase superfamily. The protein plays an important role in the regulation of electrolyte homeostasis, cell signaling survival, and proliferation. Alternative splicing results in multiple transcript variants. [provided by RefSeq, Sep 2013] (NCBI Entrez Gene Database, 65268)

Set type: gene perturbation
Association: gene-gene perturbation associations by differential expression of gene A following perturbation of gene B
Measurement: gene expression by RNA-seq

Increased expression (270):
KLK11, RGPD4, ORM2, SLC39A4, SLC11A1, DAW1, GOLGA6L4, XKR3, OR51M1, CD5, CLEC4G, SLCO2B1, HES7, C22orf42, KCNH3, MS4A4E, CEACAM20, BTC, SPMIP9, CNTN6, TMEM134, MYMK, GBX2, RGPD3, RHOXF2,
TLE6, TMPRSS15, CHRND, TM4SF20, ASB15, CSRP3, MUC6, TNFSF15, FGL2, LRRD1, DGAT2L6, MAP3K7CL, SLC45A2, SPINK4, SLC26A9, GNLY, MYBPC3, SIRPB1, AADACL4, GCKR, NCKAP1L, GNAT3, SERPINC1, DRGX, FOXJ1,
SPINK14, CRYGN, KRT77, DIO3, VSX1, TRAT1, ADGB, FFAR4, PAX2, TYRP1, SIGLEC9, CYP27B1, MT1HL1, SLC30A4, SSTR5, GYPE, MFAP5, TRIM77, CLEC14A, PDE6A, LOC124900192, IRAG2, TMOD4, DDC, ZNF728,
CEACAM6, SLC2A5, RSPH4A, APOBEC3H, IMPG2, ZNF705B, STING1, GPAT3, ASDURF, CATSPERH, CSNK2A2IP, SPATA31H1, WASL-DT, TNS1-AS1, SMIM43, TMEM270, CATSPERZ, MPIG6B, TBXT, HTR3B, CSAG3, ITK, CCDC17, TUBA3D, TBX20,
USH1G, SLC22A11, MEP1A, AKAP3, SRPX2, SIX2, CALCA, NPIPB9, TLR8, ACE2, IL1R1, MTMR11, CSN2, NR0B1, OVOL1, CCR4, EXOC3L1, PIWIL1, LOC124906892, COX4I2, ALOXE3, LRRC32, GOLGA6A, TFAP2A, IL17REL,
ASTL, ZNF132, AKR1B10, KLK7, CHRNA6, PLA2G4D, AMER3, C5AR2, ACKR1, ALOX5AP, PRSS54, PRND, SCNN1B, SLC17A8, RSAD2, KLK12, F2RL3, CLEC18C, NPHS2, CPA4, CGB2, CGB7, C2CD4B, MCCD1, TDRD10,
IL10, GRIN3B, RBMXL3, TCEA3, ERICH3, RAD21L1, HELT, CT55, CST4, LST1, PPEF2, ITGA8, NPY2R, FBXO17, HIGD1C, MEIG1, PSD2, LKAAEAR1, DKK1, NKPD1, TEX26, ZNF831, GOLGA8T, GOLGA8R, GOLGA8N,
MT1M, NMUR2, SRD5A2, OR6J1, PMCH, MMEL1, OPALIN, IL26, ABCD2, APOL4, CIB3, GSC2, CCDC166, FCAR, SLC6A20, KAZN, TMPRSS12, OTP, TMPRSS13, HK3, KANK1, ODAD1, ITIH4, MSC, ABLIM3,
EPHA10, SLA2, GTPBP10, PRSS48, ZGPAT, NID2, ZNF19, MICU1, RAPH1, SFXN4, HTATSF1, PDE1A, RPS3A, GPHN, PCDHB14, DNAAF1, CHAF1A, LYSMD4, BMPR2, CLPX, HSPA12A, MYO5C, STK25, SACK1G, MRE11,
MMS19, NPC2, HIF1A, SEMA6A, ANKRD40, MAGIX, FIMP1, CYCS, PHF5A, CHRNB4, PADI1, ACTL6A, SPATA17, SLC16A3, TEX9, BEST1, ARMCX2, ASB6, OBSL1, TMEM43, RFX5, TRIM47, TRPC7, COL11A2, FER1L6,
GFY, LIN9, LDHC, ATP8B1, H2BC5, CNGA1, HRC, UBA5, PIGN, AFF4, MCM9, ANAPC7, RIMKLA, METTL25B, PRR19, TNPO2, ASS1, KLHL29, TNKS2, ARF3

Decreased expression (105):
RAMP3, SCYL3, C5, CATSPERT, WNK2, PLSCR2, PGA5, EPX, CALML6, ZNF703, MT1H, CFAP99, PCDHB10, ERAP2, RAPSN, ICAM4, MSANTD1, SH2D7, PDZD9, POPDC2, HCRTR1, OR52A5, MLN, SPACDR, ZC3H12D,
IL1A, ISL1, GBA1, C17orf113, S100A2, MAMLD1, ADCY4, ZPBP, C16orf78, DYDC1, GABRR2, FMO1, MYOCOS, HS3ST3A1, IL17RE, ZNF892, YME1L1, IL10RB, ZNG1B, HK2, CNTROB, FDXACB1, IL27RA, CENPX, TACR1,
RNF114, SEC14L2, ANKRD37, RSPH6A, OR2A42, NTSR1, PRPH2, CYP4Z1, RPL37, PDE10A, EPHX4, LUZP1, SLC20A1, CCDC102A, FBXO45, GIPR, IGFL3, PAQR6, PNMA8C, GRM2, ANKFN1, ZNF671, FMNL2, CLN5, ZNF746,
HGF, SCN3B, CLEC4C, PERP, SEC61A2, DOLK, SLA, CFAP221, FMNL3, WTAP, BABAM2, ROMO1, C4orf33, MISP3, RPS10, CLSTN3, SS18L1, PPM1A, UQCRH, INSYN2A, BPGM, RFLNB, OOEP, SEC24C, ZNF142,
DLG2, CFAP57, DACT2, NAE1, ESS2
